Organism: Homo sapiens
Source: Enrichr library LINCS L1000 Chem Pert
Set type: genes differentially expressed after treatment with a drug or compound
Resource: https://clue.io/

Up-regulated or higher (167):
A2M, ACKR3, ADA2, ADAMDEC1, ADD3, ADH1B, AGPAT1, AHSG, AKR7A2, AKR7A3, ALB, ALDH5A1, AMFR, ANGPTL2, ANKRD6, AOX1, AP3S1, ASAP2, ASPN, ASS1, ATF3, BANK1, BBLN, BCL11A, BEX1,
BLNK, BSG, C7, CALD1, CAMK2N1, CCL20, CD209, CFB, CLEC4A, CLEC7A, CLIC5, CLU, COL11A1, COL4A5, COL6A1, CXCL10, CXCL13, CXCL8, CYBRD1, CYP4B1, DDHD2, DEFA4, DHCR24, DKK3, EDNRA,
EIF5A, ENPP2, EPB41L3, EPHX1, F13A1, FABP1, FGG, FLRT2, FMO2, FN1, FPR3, G0S2, GADD45B, GAS6, GPC3, GPI, GPNMB, GPX3, GSN, GUK1, H1-2, H3C10, HBE1, HLA-DQA1, HLA-DQB1,
HMGN5, IDH2, IFITM1, IGFBP2, IGFBP3, IKZF1, IL2RG, ISYNA1, ITFG1, ITM2A, KCNK3, LAMP1, LDOC1, LITAF, LTBP1, LYN, MAGEA3, MAGEA6, MCUR1, MDFIC, MEF2C, MEIS2, METRN, MMP12, MMP9,
MXI1, MXRA7, NQO2, NR2F1, NR4A2, NTS, NUPR1, OPTN, ORM1, PCK1, PDE1A, PEG10, PEG3, PLAGL1, PLVAP, PRKAR2B, PSMB9, PSPH, PTGIS, PTGS1, PTN, PTPRC, RAB31, RARRES2, RBP1,
RGS10, RHOB, RNF130, ROBO1, SCD5, SCG5, SCNN1A, SDC2, SELENBP1, SELENOP, SEPTIN6, SERPINA1, SERPINA3, SERPINA5, SERPINE1, SERPINF1, SFRP4, SLC6A8, SPP1, SSR4, STAB1, STON1, SULF1, TBC1D9B, THY1,
TIMP3, TMT1A, TNFAIP3, TPP1, TRA2A, TRBC1, TSPAN7, TUSC3, TYROBP, UBE2B, UCP2, VAV3, VEGFA, VTCN1, WT1, XIST, ZNF331

Down-regulated or lower (96):
- UBE2C (ubiquitin conjugating enzyme E2 C)
- NOP56 (NOP56 ribonucleoprotein)
- HSPA8 (heat shock protein family A (Hsp70) member 8)
- CDC25A (cell division cycle 25A)
- NRIP1 (nuclear receptor interacting protein 1)
- KRT15 (keratin 15)
- ASCC3 (activating signal cointegrator 1 complex subunit 3)
- SLC5A3 (solute carrier family 5 member 3)
- KRT14 (keratin 14)
- SPRR1A (small proline rich protein 1A)
- AQP3 (aquaporin 3 (Gill blood group))
- GRWD1 (glutamate rich WD repeat containing 1)
- USP22 (ubiquitin specific peptidase 22)
- SLC16A3 (solute carrier family 16 member 3)
- POLE2 (DNA polymerase epsilon 2, accessory subunit)
- MYBPC1 (myosin binding protein C1)
- ZNF185 (zinc finger protein 185 with LIM domain)
- BAG3 (BAG cochaperone 3)
- CCNA2 (cyclin A2)
- CDC25B (cell division cycle 25B)
- HOPX (HOP homeobox)
- KRT6B (keratin 6B)
- DAG1 (dystroglycan 1)
- CDCA4 (cell division cycle associated 4)
- ATMIN (ATM interactor)
- LY6D (lymphocyte antigen 6 family member D)
- MRPS30 (mitochondrial ribosomal protein S30)
- PLK1 (polo like kinase 1)
- KIF14 (kinesin family member 14)
- BLCAP (BLCAP apoptosis inducing factor)
- CEACAM5 (CEA cell adhesion molecule 5)
- DLGAP5 (DLG associated protein 5)
- SNRPB2 (small nuclear ribonucleoprotein polypeptide B2)
- RAE1 (ribonucleic acid export 1)
- HMGCS1 (3-hydroxy-3-methylglutaryl-CoA synthase 1)
- RIN2 (Ras and Rab interactor 2)
- RPL36AL (ribosomal protein L36a like)
- HSPH1 (heat shock protein family H (Hsp110) member 1)
- KLF5 (KLF transcription factor 5)
- PNP (purine nucleoside phosphorylase)
- CA12 (carbonic anhydrase 12)
- ADGRG6 (adhesion G protein-coupled receptor G6)
- B3GNT1
- CDK1 (cyclin dependent kinase 1)
- SLC12A2 (solute carrier family 12 member 2)
- TXNRD1 (thioredoxin reductase 1)
- TCN1 (transcobalamin 1)
- GDF15 (growth differentiation factor 15)
- NUP62 (nucleoporin 62)
- TJP2 (tight junction protein 2)
- PARP2 (poly(ADP-ribose) polymerase 2)
- KRT10 (keratin 10)
- ALCAM (activated leukocyte cell adhesion molecule)
- KCNN4 (potassium calcium-activated channel subfamily N member 4)
- F2RL1 (F2R like trypsin receptor 1)
- CBR3 (carbonyl reductase 3)
- SFN (stratifin)
- CXCL14 (C-X-C motif chemokine ligand 14)
- ITGA6 (integrin subunit alpha 6)
- MAPK6 (mitogen-activated protein kinase 6)
- BLMH (bleomycin hydrolase)
- PLAAT3 (phospholipase A and acyltransferase 3)
- ACTA1 (actin alpha 1, skeletal muscle)
- SERPINB5 (serpin family B member 5)
- CDC20 (cell division cycle 20)
- SPRR1B (small proline rich protein 1B)
- DAPK1 (death associated protein kinase 1)
- CANT1 (calcium activated nucleotidase 1)
- DKK1 (dickkopf Wnt signaling pathway inhibitor 1)
- YTHDF1 (YTH N6-methyladenosine RNA binding protein F1)
- MGLL (monoglyceride lipase)
- RGS2 (regulator of G protein signaling 2)
- JADE2 (jade family PHD finger 2)
- LBR (lamin B receptor)
- PKP1 (plakophilin 1)
- MARCKS (myristoylated alanine rich protein kinase C substrate)
- SLC1A1 (solute carrier family 1 member 1)
- ATP1B1 (ATPase Na+/K+ transporting subunit beta 1)
- TRAPPC3 (trafficking protein particle complex subunit 3)
- VAPA (VAMP associated protein A)
- S100A2 (S100 calcium binding protein A2)
- RAB4A (RAB4A, member RAS oncogene family)
- ALDH3A1 (aldehyde dehydrogenase 3 family member A1)
- ADRB2 (adrenoceptor beta 2)
- NOTCH2 (notch receptor 2)
- FOSL1 (FOS like 1, AP-1 transcription factor subunit)
- AURKA (aurora kinase A)
- G3BP1 (G3BP stress granule assembly factor 1)
- TUBB4B (tubulin beta 4B class IVb)
- AMD1 (adenosylmethionine decarboxylase 1)
- SUV39H1 (SUV39H1 histone lysine methyltransferase)
- KEAP1 (kelch like ECH associated protein 1)
- DUSP4 (dual specificity phosphatase 4)
- RAN (RAN, member RAS oncogene family)
- PCNA (proliferating cell nuclear antigen)
- DUSP7 (dual specificity phosphatase 7)

Gene set: LJP005 PC3 24H-WZ-3105-10
